Gene set: Ralimetinib dimesylate_AN3 CA
Species: Homo sapiens
Database: Harmonizome dataset Tahoe Therapeutics Tahoe 100M Perturbation Atlas
Description: Ralimetinib dimesylate perturbation in AN3 CA cell line (Tahoe Therapeutics)
Set type: drug perturbation
Association: gene-drug perturbation associations by differential expression of gene following drug perturbation
Measurement: gene expression by RNA-seq

Increased expression (100):
MEST HSP90AB1 HSP90AA1 PRELID2 DLG1 KAZN MATR3 AKAP9 PCBP2 ANP32B ITGAV PTEN FOXP1 TBC1D5 RPS3 NFIB EYA1 FGFR2 HYOU1 PHF14 NPM1 CALR ITPR2 SET LUC7L3
EIF3A RPL3 CALD1 LMO4 ALDH1A2 LRBA HOXC6 SFPQ SKAP2 MAML2 RPS12 FCHSD2 GULP1 PRKN METTL15 ATRNL1 TXNRD1 ALCAM UGCG EEF1G PRKD1 UACA PARP4 ANKIB1 NFE2L1
TMTC2 ZRANB3 CBX5 HNRNPA1 TPI1 DSCAM RAD51B RFC3 SOX9 EXT1 CBX3 HSPD1 AKR1C2 DSTN ID3 KIF11 LMNB1 FANCI MBNL1 WWOX MYH10 TPM3 ITGA6 NIN ITGB8
EIF4G3 NIPSNAP2 HADHA HELLS EGFR EIF5AL1 HMMR TRIM56 CBR4 RSBN1L RNPS1 DUSP6 PARP14 NSD1 TFAP2A SMC1A PPP1R12B HNRNPR LIMA1 LUC7L2 WDR41 PBX3 SHROOM3 SMC6 STARD13

Decreased expression (100):
GAPDH PRKG1 AFF4 ZFAND3 SCD CADM2 ZEB1 KDM5B IGF2R JMJD1C ACTG1 FNIP1 IER3 GBE1 TRIO CTBP2 ZFHX3 FBXO11 FNDC3B ERBIN VIM TULP4 P4HA1 ARIH1 PHF3
DYRK1A TCF12 ITGB1 ZMIZ1 QKI RPS24 NFAT5 TEAD1 ANKRD12 KMT2C ANO6 CANX WSB1 SBF2 PDE4D NIPBL SIK3 GMDS KANK1 SPAG9 SOX4 ZNF292 ARID4B NDRG1 MICU1
BNIP3 MED13L MKLN1 RHEB TRPM7 RCOR1 ELOVL5 PDE10A RPL34 ASH1L HBP1 RAB7A MYOF RAPGEF6 MT2A USP9X GTF2IRD1 ANKHD1 UST BCOR FAF1 IGF2 PEG10 BMPR2 HNRNPA2B1
AP3B1 RABGEF1 PARD3 GOLGA4 ATF6 FOXO3 RPS23 LRRFIP1 PTK2 HSPA5 SENP6 AK1 FER LCORL ARID2 POU2F1 PUM2 TBL1XR1 NF1 NCOA1 NT5C2 SPPL3 ACSL4 KDM6A RPLP1
